# CPC006 T3M10 6H-l-690,488-10.0

Organism: Homo sapiens
Source: Enrichr library LINCS L1000 Chem Pert
Set type: genes differentially expressed after treatment with a drug or compound
Resource: https://clue.io/

Up-regulated or higher (74):
- CCL25 (C-C motif chemokine ligand 25)
- ASGR2 (asialoglycoprotein receptor 2)
- GABRB3 (gamma-aminobutyric acid type A receptor subunit beta3)
- CNTN1 (contactin 1)
- ZNF813 (zinc finger protein 813)
- AP1M2 (adaptor related protein complex 1 subunit mu 2)
- CDC42EP1 (CDC42 effector protein 1)
- TMEM50A (transmembrane protein 50A)
- CETN2 (centrin 2)
- TRIM13 (tripartite motif containing 13)
- HSPA1A (heat shock protein family A (Hsp70) member 1A)
- CCNH (cyclin H)
- KCTD5 (potassium channel tetramerization domain containing 5)
- ZWINT (ZW10 interacting kinetochore protein)
- GRN (granulin precursor)
- PTPRF (protein tyrosine phosphatase receptor type F)
- CTRB2 (chymotrypsinogen B2)
- BCAT1 (branched chain amino acid transaminase 1)
- NFIL3 (nuclear factor, interleukin 3 regulated)
- FOXO3 (forkhead box O3)
- C5 (complement C5)
- CENPS (centromere protein S)
- CRY2 (cryptochrome circadian regulator 2)
- ASF1B (anti-silencing function 1B histone chaperone)
- BFSP1 (beaded filament structural protein 1)
- HDGFL3 (HDGF like 3)
- ATXN2L (ataxin 2 like)
- CCDC25 (coiled-coil domain containing 25)
- CD58 (CD58 molecule)
- KYAT3 (kynurenine aminotransferase 3)
- BCL10 (BCL10 immune signaling adaptor)
- WIPF2 (WAS/WASL interacting protein family member 2)
- PPP2R5A (protein phosphatase 2 regulatory subunit B'alpha)
- ALDH1L1 (aldehyde dehydrogenase 1 family member L1)
- GPR135 (G protein-coupled receptor 135)
- F11R (F11 receptor)
- ACOX1 (acyl-CoA oxidase 1)
- GALNT3 (polypeptide N-acetylgalactosaminyltransferase 3)
- CACNG4 (calcium voltage-gated channel auxiliary subunit gamma 4)
- CPSF7 (cleavage and polyadenylation specific factor 7)
- ACACA (acetyl-CoA carboxylase alpha)
- AVIL (advillin)
- CAV1 (caveolin 1)
- GH1 (growth hormone 1)
- TIPARP (TCDD inducible poly(ADP-ribose) polymerase)
- CACNG5 (calcium voltage-gated channel auxiliary subunit gamma 5)
- BCKDK (branched chain keto acid dehydrogenase kinase)
- ATF5 (activating transcription factor 5)
- ZMIZ1 (zinc finger MIZ-type containing 1)
- ADH5 (alcohol dehydrogenase 5 (class III), chi polypeptide)
- RBMX (RNA binding motif protein X-linked)
- DPT (dermatopontin)
- PRR7 (proline rich 7, synaptic)
- ASB6 (ankyrin repeat and SOCS box containing 6)
- CEP83 (centrosomal protein 83)
- DYRK2 (dual specificity tyrosine phosphorylation regulated kinase 2)
- DDB1 (damage specific DNA binding protein 1)
- APOOL (apolipoprotein O like)
- ARIH1 (ariadne RBR E3 ubiquitin protein ligase 1)
- ITGB4 (integrin subunit beta 4)
- APOE (apolipoprotein E)
- ABCD3 (ATP binding cassette subfamily D member 3)
- KRT31 (keratin 31)
- CAPZA2 (capping actin protein of muscle Z-line subunit alpha 2)
- CTNND1 (catenin delta 1)
- IKBKB (inhibitor of nuclear factor kappa B kinase subunit beta)
- DNAJA2 (DnaJ heat shock protein family (Hsp40) member A2)
- APOC4 (apolipoprotein C4)
- DNAJC9 (DnaJ heat shock protein family (Hsp40) member C9)
- SMYD3 (SET and MYND domain containing 3)
- H3C11 (H3 clustered histone 11)
- CDK13 (cyclin dependent kinase 13)
- BRCA2 (BRCA2 DNA repair associated)
- AK2 (adenylate kinase 2)

Down-regulated or lower (96):
ADAMTS8, ADK, AGXT, AICDA, ALOX5AP, ALPG, ANXA11, AP3S2, ARHGAP26, ARHGEF7, ARTN, ASGR1, ATF1, ATP6V0A1, BCAR3, BCL2, BHLHE40, BIRC3, BMP1, BMP7, C6orf62, CALY, CCR1, CD164, CD58,
CD7, CDK10, CHRNG, CREM, CTSL, CYP2A7, DAP, DCTN5, DDX10, DDX27, DDX47, DHX38, DICER1, DKFZP434A062, DPYSL4, DRAM1, DTNA, EHD3, EPAS1, FMO5, FOXG1, FZD1, GABBR1, GUF1, HAVCR1,
IFNA2, IGF2R, INO80B, IPO9, KAZN, KDR, KIR3DX1, KLF9, LINC01565, LPGAT1, LRP1B, LSM14A, LYRM1, MAP2K2, MARS1, MEIS3P1, MT1G, MTMR7, NBR1, NCR3, NME8, NR2E3, NRF1, OGFOD1, OSBPL7,
OSGIN1, OXA1L, PDPK1, PPIC, PPID, PPP2R5B, PPP2R5D, PTGES, PTN, PVALB, PVR, SFI1, SGCB, SLC30A3, STX11, TBC1D1, TCF21, TGFB1, TGM2, TMEM97, TUBB6
